Organism: Homo sapiens
Source: Enrichr library LINCS L1000 Chem Pert
Set type: genes differentially expressed after treatment with a drug or compound
Resource: https://clue.io/

Up-regulated or higher (40):
ACSBG1, ADAMTS8, AKIRIN2-AS1, ALG12, AP1S1, APOE, ARHGAP35, ASCL1, ASS1, ATXN2L, BZW2, C2, CACYBP, CEP83, COL2A1, CPEB1, CROCC, CTBP2, CYP2A7, CYP2A7P1, DHRS9, DNAJB2, DSG2, FDFT1, FERMT2,
GPATCH8, GYS1, IL13RA1, ITGAE, JPT2, LDB3, MIR9-1HG, NRXN2, OPCML, PDPK1, PECR, SLC25A46, TCERG1, TCTA, UBE2J1

Down-regulated or lower (30):
- COCH (cochlin)
- TADA3 (transcriptional adaptor 3)
- CUL9 (cullin 9)
- NUSAP1 (nucleolar and spindle associated protein 1)
- GORASP2 (golgi reassembly stacking protein 2)
- CLEC1B (C-type lectin domain family 1 member B)
- HS3ST3A1 (heparan sulfate-glucosamine 3-sulfotransferase 3A1)
- ELOC (elongin C)
- CCDC81 (coiled-coil domain containing 81)
- CD7 (CD7 molecule)
- ADRA1A (adrenoceptor alpha 1A)
- HADHA (hydroxyacyl-CoA dehydrogenase trifunctional multienzyme complex subunit alpha)
- FKBP1A (FKBP prolyl isomerase 1A)
- DSN1 (DSN1 component of MIS12 kinetochore complex)
- PPIC (peptidylprolyl isomerase C)
- ZFAND5 (zinc finger AN1-type containing 5)
- IL16 (interleukin 16)
- ATP6V0A1 (ATPase H+ transporting V0 subunit a1)
- APOOL (apolipoprotein O like)
- DUSP4 (dual specificity phosphatase 4)
- DKFZP434A062 (uncharacterized LOC26102)
- KLHL35 (kelch like family member 35)
- BDH2 (3-hydroxybutyrate dehydrogenase 2)
- PTPN13 (protein tyrosine phosphatase non-receptor type 13)
- APOBEC3G (apolipoprotein B mRNA editing enzyme catalytic subunit 3G)
- FN1 (fibronectin 1)
- TWF2 (twinfilin actin binding protein 2)
- CCNB2 (cyclin B2)
- ALDOA (aldolase, fructose-bisphosphate A)
- SLC19A4P (solute carrier family 19 member 4, pseudogene)

Gene set: CPC017 MCF7 24H-roscovitine-10.0
